Organism: Homo sapiens
Source: Harmonizome dataset NIBR DRUG-seq U2OS MoA Box Gene Expression Profiles
Set type: drug perturbation
Association: gene-drug perturbation associations by differential expression of gene following drug perturbation
Measurement: gene expression by RNA-seq

Increased expression (3):
- PPDPF (pancreatic progenitor cell differentiation and proliferation factor)
- SMPD3 (sphingomyelin phosphodiesterase 3)
- RHOG (ras homolog family member G)

Decreased expression (1):
ZNF76

Gene list: AC-67-TM11_0.1uM
Dose=0.1uM, ML323, USP1–UAF1 inhibitor targeting USP1, WDR48 (Novartis, 60167849)
Link: https://pubchem.ncbi.nlm.nih.gov/compound/60167849
